Organism: Homo sapiens
Source: Enrichr library LINCS L1000 Chem Pert
Set type: genes differentially expressed after treatment with a drug or compound
Resource: https://clue.io/

Up-regulated or higher (112):
NEDD4L ERBB2 HSPH1 PDZK1 SCNN1A BAZ2B OSER1 RCN1 SELENOP NFIL3 RAPGEF2 PERP MAP7 FZD7 AZGP1 CARMIL1 FOXO4 DAPK1 MKRN1 AFF1 CITED2 SLC5A3 SEC31A IL6ST CASP10
TMT1A COBL CPB1 DPP4 KLHDC10 AGR2 CRYAB RETREG1 SATB1 MERTK PXDC1 CCL5 KRT5 MSMB CAT SLC26A2 HBP1 PRUNE1 GLUL RPL38 FXR1 EIF4B SLC27A2 ANGPT1 FAM117A
PDCD4 EGFR CES1 MT1M VAV3 GSTA1 RASGRP1 P4HA2 TARP DUSP14 SFRP1 KRT15 COL2A1 PROM1 PTOV1 HMOX1 KLHL24 DAB2 VGLL1 TIMP3 YPEL5 GABARAPL1 BAG3 AKAP9 FOS
UBB TFDP2 BBX ABHD4 LY75 KRT13 JADE3 TSPAN13 HOXA5 ABAT DNAJC12 TTC39A LANCL2 GOLGB1 RBM47 AGTR1 RAB9A CCNG1 AKR1C1 SCUBE2 SH3BP5 MYLK STAT6 PTPRN2 ZBTB20
GRAMD1C TGFBR3 HSPA1A CBLB QPRT CTH RASA4 DYRK3 IRX5 CGA ECHDC2 PTPRO

Down-regulated or lower (138):
- MPHOSPH6 (M-phase phosphoprotein 6)
- POLD4 (DNA polymerase delta 4, accessory subunit)
- WSB2 (WD repeat and SOCS box containing 2)
- EEF1A2 (eukaryotic translation elongation factor 1 alpha 2)
- MAGEA3 (MAGE family member A3)
- AMDHD2 (amidohydrolase domain containing 2)
- PDGFRA (platelet derived growth factor receptor alpha)
- IL33 (interleukin 33)
- YWHAH (tyrosine 3-monooxygenase/tryptophan 5-monooxygenase activation protein eta)
- CCL2 (C-C motif chemokine ligand 2)
- CDCA4 (cell division cycle associated 4)
- AK4 (adenylate kinase 4)
- MMD (monocyte to macrophage differentiation associated)
- UBR7 (ubiquitin protein ligase E3 component n-recognin 7)
- PTPN12 (protein tyrosine phosphatase non-receptor type 12)
- NEFL (neurofilament light chain)
- PHLDA1 (pleckstrin homology like domain family A member 1)
- CCDC85B (coiled-coil domain containing 85B)
- CD69 (CD69 molecule)
- TYRP1 (tyrosinase related protein 1)
- SLC37A4 (solute carrier family 37 member 4)
- PFKP (phosphofructokinase, platelet)
- CP (ceruloplasmin)
- PLCB1 (phospholipase C beta 1)
- TCL1A (TCL1 family AKT coactivator A)
- TNC (tenascin C)
- TUBB3 (tubulin beta 3 class III)
- TMOD1 (tropomodulin 1)
- SULF1 (sulfatase 1)
- FOSL1 (FOS like 1, AP-1 transcription factor subunit)
- TFRC (transferrin receptor)
- C3 (complement C3)
- TRIB2 (tribbles pseudokinase 2)
- GCH1 (GTP cyclohydrolase 1)
- POLE2 (DNA polymerase epsilon 2, accessory subunit)
- MCM5 (minichromosome maintenance complex component 5)
- MARCKSL1 (MARCKS like 1)
- CXCL14 (C-X-C motif chemokine ligand 14)
- CCNE2 (cyclin E2)
- PRSS3 (serine protease 3)
- CXCL8 (C-X-C motif chemokine ligand 8)
- SERPINE1 (serpin family E member 1)
- TPBG (trophoblast glycoprotein)
- IER3 (immediate early response 3)
- ALOX5 (arachidonate 5-lipoxygenase)
- FEN1 (flap structure-specific endonuclease 1)
- C7 (complement C7)
- BHLHE40 (basic helix-loop-helix family member e40)
- KYNU (kynureninase)
- PLAT (plasminogen activator, tissue type)
- CSTA (cystatin A)
- ID1 (inhibitor of DNA binding 1)
- ETV1 (ETS variant transcription factor 1)
- TNFRSF21 (TNF receptor superfamily member 21)
- GINS2 (GINS complex subunit 2)
- DUSP6 (dual specificity phosphatase 6)
- SCG2 (secretogranin II)
- CRIP1 (cysteine rich protein 1)
- S100A9 (S100 calcium binding protein A9)
- AKAP12 (A-kinase anchoring protein 12)
- DKK1 (dickkopf Wnt signaling pathway inhibitor 1)
- CENPU (centromere protein U)
- PTGS2 (prostaglandin-endoperoxide synthase 2)
- TSPAN8 (tetraspanin 8)
- DUSP4 (dual specificity phosphatase 4)
- KMO (kynurenine 3-monooxygenase)
- CSGALNACT2 (chondroitin sulfate N-acetylgalactosaminyltransferase 2)
- DHFR (dihydrofolate reductase)
- SPRY4 (sprouty RTK signaling antagonist 4)
- IGFBP5 (insulin like growth factor binding protein 5)
- CDH3 (cadherin 3)
- EPHA2 (EPH receptor A2)
- STX1A (syntaxin 1A)
- EPHB2 (EPH receptor B2)
- AHNAK2 (AHNAK nucleoprotein 2)
- GGCT (gamma-glutamylcyclotransferase)
- SLC20A1 (solute carrier family 20 member 1)
- INHBA (inhibin subunit beta A)
- MCM10 (minichromosome maintenance 10 replication initiation factor)
- NRP1 (neuropilin 1)
- CXCL1 (C-X-C motif chemokine ligand 1)
- CXCL5 (C-X-C motif chemokine ligand 5)
- RFC4 (replication factor C subunit 4)
- SDF2L1 (stromal cell derived factor 2 like 1)
- CRIP2 (cysteine rich protein 2)
- GPM6A (glycoprotein M6A)
- CDC45 (cell division cycle 45)
- TRIB3 (tribbles pseudokinase 3)
- NDUFB1 (NADH:ubiquinone oxidoreductase subunit B1)
- EREG (epiregulin)
- RRM2 (ribonucleotide reductase regulatory subunit M2)
- SOBP (sine oculis binding protein homolog)
- MMP9 (matrix metallopeptidase 9)
- INPP4B (inositol polyphosphate-4-phosphatase type II B)
- ZWINT (ZW10 interacting kinetochore protein)
- ATP6V0E2 (ATPase H+ transporting V0 subunit e2)
- PRR16 (proline rich 16)
- PLAU (plasminogen activator, urokinase)
- EIF5A (eukaryotic translation initiation factor 5A)
- BAMBI (BMP and activin membrane bound inhibitor)
- SPRY2 (sprouty RTK signaling antagonist 2)
- ITGB1BP1 (integrin subunit beta 1 binding protein 1)
- PEA15 (proliferation and apoptosis adaptor protein 15)
- IFI27 (interferon alpha inducible protein 27)
- CYCS (cytochrome c, somatic)
- ID3 (inhibitor of DNA binding 3)
- PPP1R14B (protein phosphatase 1 regulatory inhibitor subunit 14B)
- SERPINE2 (serpin family E member 2)
- DHRS2 (dehydrogenase/reductase 2)
- PKIA (cAMP-dependent protein kinase inhibitor alpha)
- SCD (stearoyl-CoA desaturase)
- PHLDA2 (pleckstrin homology like domain family A member 2)
- LAPTM4B (lysosomal protein transmembrane 4 beta)
- SERPINB2 (serpin family B member 2)
- TUBB2A (tubulin beta 2A class IIa)
- ENC1 (ectodermal-neural cortex 1)
- LIF (LIF interleukin 6 family cytokine)
- ANK2 (ankyrin 2)
- KLF4 (KLF transcription factor 4)
- TK1 (thymidine kinase 1)
- ISL1 (ISL LIM homeobox 1)
- RGS4 (regulator of G protein signaling 4)
- MAGEA6 (MAGE family member A6)
- MYBL2 (MYB proto-oncogene like 2)
- SPRED2 (sprouty related EVH1 domain containing 2)
- CDK2 (cyclin dependent kinase 2)
- RBM34 (RNA binding motif protein 34)
- SOX9 (SRY-box transcription factor 9)
- PRKCA (protein kinase C alpha)
- NR2F1 (nuclear receptor subfamily 2 group F member 1)
- PNMA2 (PNMA family member 2)
- CDC6 (cell division cycle 6)
- MAP1B (microtubule associated protein 1B)
- MCUB (mitochondrial calcium uniporter dominant negative subunit beta)
- PRAME (PRAME nuclear receptor transcriptional regulator)
- TNFRSF12A (TNF receptor superfamily member 12A)
- IER2 (immediate early response 2)
- CALM1 (calmodulin 1)

Gene list: LJP005 A549 24H-NVP-AUY922-0.37
